# Arbutin_NCI-H1792

Organism: Homo sapiens
Source: Harmonizome dataset Tahoe Therapeutics Tahoe 100M Perturbation Atlas
Set type: drug perturbation
Association: gene-drug perturbation associations by differential expression of gene following drug perturbation
Measurement: gene expression by RNA-seq

Arbutin perturbation in NCI-H1792 cell line (Tahoe Therapeutics)

Increased expression (100):
SERPINE1, LDHA, RPL3, PCBP2, IGFBP3, VEGFA, GRB10, EEF2, HNRNPA1, CXCL8, CANX, HSP90AB1, FAM20C, RPL13A, MCL1, MYH9, PPP1R15A, OS9, EIF3B, SMAD3, HDLBP, APLP2, APP, ITPR1, AKAP12,
EIF4H, RPL4, CAMK1D, CEP250, CPNE1, DOCK5, FLNB, RPL18A, LRRFIP1, CSDE1, RPL23, FLNA, RPS4X, GPRC5A, AGAP1, MANF, PSD3, ABCA1, CTDSP2, ADAMTS14, HNRNPA2B1, SET, SLC6A6, DSCAM, RPL11,
CALR, FTH1, EIF1, CNOT12, DDIT4, ERO1A, ERRFI1, HYOU1, PRELID2, DYNC1H1, TMSB4X, CDH13, RBM39, SERPINB9, LOXL2, YBX1, SLC5A3, ADAR, P4HA2, RPL37, TRIO, SUPT5H, NHS, EIF3A, NCOR2,
SRRM2, ITGA5, RABGEF1, EHBP1L1, YEATS2, HSPA5, GNAS, LIMCH1, AHNAK, SOD2, MARS1, UBE2O, GOLGA3, COL7A1, NFE2L1, ENO1, HDGF, BRD2, TCP1, ANKRD11, HNRNPH3, LHFPL2, RPS17, RPS12, HNRNPDL

Decreased expression (100):
GAPDH, ELL2, PDE4D, ITGA2, CD44, KDM2A, HIF1A, USP34, FNDC3B, SIPA1L1, COXFA4L3, NAMPT, UBA6, KMT2E, ARHGAP5, LOX, ANKRD28, NR3C1, EFNA5, IL6ST, ZFP36L1, EDIL3, JMJD1C, HMGA1, TFPI,
KMT2C, RNF24, HSP90B1, PDIA3, MBNL1, CDCP1, B2M, TM4SF1, FTL, VMP1, ITGB1, B4GALT5, KYNU, TANC2, SCD, PARP8, RBMS3, DCBLD2, RPS2, ECE1, ATP13A3, ZNF292, STK38L, FNDC3A, TMEM263,
HAS2, ARIH1, TFPI2, GNGT1, GPHN, PLSCR1, PITPNC1, ADAM10, PTBP2, VIM, IRAK2, ITGAV, GPCPD1, PAFAH1B1, CA12, GPC6, PNRC1, WWTR1, AHR, TBC1D5, P4HA1, IFI44L, RPS6KA3, SEMA3A, PHIP,
FBXL13, NF1, ZBTB20, ITCH, CCNI, DSG2, MAML2, KTN1, MAP1B, RAB27B, HDAC9, SEC24A, SOS1, MAST4, NFAT5, KMT2A, LCOR, TXNIP, ARHGAP42, FOXP1, IFIH1, PDK3, TCF12, FAM3C, RAP1B
